# U87 Knocking Glud1 Low GSE121580 1

Organism: Homo sapiens
Source: Enrichr library RNAseq Automatic GEO Signatures Human
Set type: genes differentially expressed between conditions of a GEO RNA-seq study

Up-regulated or higher (250):
NOL12, SEC61G, RGS2, HACL2, ARC, SACK1A, CLK1, CD320, LAT, RPL30, MAGOH, RPS29, RLIG1, RND1, CCL5, RPL37, SERPINH1, SLC35B1, KAT5, SLX9, PGF, FADS3, RSL24D1, DUSP10, PXDC1,
MT1E, MSC, GDF15, CHAC1, POLE4, TEN1, RPS9, DUS3L, IL6, LYPD3, PLAAT2, AC012314.3, SLC37A2, LRRC75A, FERMT3, MANF, BST2, LTF, CRELD1, KRT33B, CCL26, MIX23, CISD2, MIIP, DPH7,
CYTH2, FDCSP, HSPA7, RPS15A, FOSB, EGR1, RRP9, MRPL47, TIMM8B, RPL9, CXCL3, CHCHD5, HSPH1, KRT7, NUPR1, MCRIP1, SLC52A2, PLCG2, SERTAD1, GADD45B, UBB, WFDC3, DUSP1, AVEN, SELENOK,
MYL5, MICOS13, MED10, RPS19BP1, RBM3, POR, RPS25, SCNN1D, USE1, AC012314.2, ADCK2, TPGS1, MT1F, HSPA1B, CRYAB, SLC3A2, KRT14, TOMM5, PAM16, TVP23A, GTPBP6, CRELD2, MRPL21, DNAJB1, DGCR6,
RHBDD3, DEDD2, KRT16, GADD45G, SLC7A5, RPL34, ANKRD1, CDK20, TNFRSF12A, AP5Z1, SLC27A5, ATF4, RPL36A, RPL31, CATSPER1, DDX49, NQO1, SLIRP, IL11, BLOC1S2, AC012314.5, FDX2, SHISA4, UPP1, MEGF6,
SERPINB2, GFER, TMED1, HSPE1, AC012314.6, FIS1, WNT5B, PTS, ANXA8L1, GET3, SLC4A2, CAPS, MRPS18C, PYCR1, FLCN, AC010970.2, NLE1, WDR13, AC012314.4, MT-ND3, DNLZ, HES6, TRIB3, RPF2, PTRHD1,
SH3BGR, CH507-42P11.8, TXNRD2, CSRNP1, ADM, HSPA1A, EXOSC5, MDP1, BRMS1, SESN2, DERL2, HSPB1, NMB, PDRG1, SNHG32, SURF2, DNAJB2, CTH, MRPL1, AMTN, AC004231.7, AC012314.1, BAG3, IFNL1, YIF1B,
SCG5, STC2, NT5C, ZFAND2A, SEC11C, WASH7P, RPS27, MIB2, ILKAP, CFAP410, TRMT61A, ZNF593, C12orf57, BAG1, DNAJB9, HMOX1, AF011889.5, SDF2L1, KRT81, HSPE1-MOB4, DGCR6L, TIMM13, ZNF784, RGS16, U2AF1L4,
CXCL8, C1orf53, NAT9, RP11-437B10.1, IL32, MCMDC2, HSPA6, SLPI, MRPL54, ITPA, RPS3A, MT1M, SELENOS, FOS, KRT79, NNMT, PNLDC1, SLC25A26, GLYCTK, AQP1, TMEM141, MTHFS, DNAJB4, KRT17, SLC25A6,
TAGLN, TMEM18, SIK1, DNAJA1, HSPBAP1, CTU1, ID2, LSM8, IGFBP7, IL33R, NFKBIL1, SMIM26, ATF3, ZNF511, DDIT3, ANKRD30BL, DSEL, SPOCD1, TMEM208, DKK1, PSMB10, DRC9, IRF7, PPP1R15A, HSPA5

Down-regulated or lower (250):
COPB1, IGF2BP2, RACGAP1, NCAPG, LMNB1, SUPT16H, HERC5, TEAD1, AP3M1, IARS2, CAPZA1, PNN, HNRNPH3, INCENP, BCL9L, DHX15, MKI67, SON, NBAS, EIF4G3, VCL, NDP, KPNA1, LAMB1, CTNND1,
ANKRD52, NUP205, IQGAP3, RAB3D, CDC42BPB, CSF3, ZC3H13, MTHFD1, IL36B, CKAP5, BBX, SCRN1, XPO7, EHBP1L1, ZCCHC24, RMI2, GABRQ, SMARCA1, TPX2, RAB3B, MACF1, LENG8, POLE, LRRFIP1, ANKRD17,
ACTR2, IRF2BPL, NOTCH2, TACC1, NDE1, MGAT5, SKP2, DDX46, TP53BP1, LPCAT1, LRRK1, MDC1, MIA3, HEG1, GMPS, VPS35, CPSF3, SEMA7A, RAD54L, AAK1, ADAM9, NES, SOX12, AP1G1, BIVM-ERCC5,
CHD4, PARD3, SH2B3, PRC1, HUWE1, ANP32A, ARCN1, ARID1A, CXXC5, DYNC1I2, CCND1, ERAP2, AURKA, CCNB2, NSF, ERCC5, IMMT, CNOT1, SPATS2L, DNMT1, IWS1, MSH6, PTK2, APLN, FAM114A1,
BAZ1B, EGFR, AP3B1, DNAJC13, AL109923.1, ATP2B4, DIAPH1, CTDSP2, CAV1, OPA1, TCAF1, MTCL2, OGA, DPYSL2, BMS1, CREB3L1, AOX1, YLPM1, FSTL1, ITGA6, ARHGAP11A, XYLT2, H1-0, AMOTL1, KIF2C,
SHCBP1, LRP11, KIFC1, CCNF, KPNA2, KIFBP, SPTBN1, SVIL, PALM2AKAP2, ANTXR2, MAP1B, FANCI, CEP250, KMT2D, FANCD2, RFWD3, AHNAK2, SMAD3, AKAP13, EXTL3, CRKL, AURKB, MAP1A, HIF1A, NSD2,
FAM120A, TACC3, PSMD1, NLGN2, EFCAB14, PHKB, TIPE1, NUSAP1, ACO1, NCAPD2, KPNB1, CIT, API5, AP2B1, LTBP1, EPB41L1, POLR2B, PRR11, ARHGEF12, HNRNPUL2-BSCL2, PAICS, IQGAP1, DGKA, ZEB1, SRSF4,
CSF1, AC090094.1, SRCAP, PRKDC, SIPA1, SPAG5, GPSM2, EPOR, CCNB1, KIF5A, KIF1B, MYOF, FYCO1, AHDC1, SLITRK5, CALU, KIF23, KDM1A, NCAPG2, RAD21, PARP4, NCOA6, ZNF609, SIN3A, TUBA1A,
PTPN11, LIMA1, KDM5B, USP24, ITGB1P1, RRM2, ANLN, MYO5A, SEPTIN11, PJA2, CHD3, WNK1, RPA1, NFIX, TARDBP, EPB41L2, ARHGAP35, BUB1, BUB1B, HPS3, CCNA2, TXNIP, SPEN, DLGAP5, ATAD2,
TRIM44, NDRG3, HJURP, PLEKHA2, DHX32, NASP, GSPT1, KLF13, CBX6, CCN1, SRRM2, LCP1, PREX1, STC1, KIF20A, NFIC, SMC1A, HIP1, VAT1L, KIF4A, RAI14, ZFP36L1, PHF21A, MET, KIAA1217

Study: GSE121580
